Organism: Homo sapiens
Source: Harmonizome dataset Carcinogenome Chemical Perturbation Carcinogenicity Signatures
Set type: small molecule perturbation
Association: gene-small molecule perturbation associations by differential expression of gene following small molecule perturbation
Measurement: gene expression by L1000 assay

Increased expression (17):
- DYNLT3 (dynein light chain Tctex-type 3)
- ANO1 (anoctamin 1)
- ABCC5 (ATP binding cassette subfamily C member 5)
- RPP38 (ribonuclease P/MRP subunit p38)
- INPP4B (inositol polyphosphate-4-phosphatase type II B)
- NOTCH1 (notch receptor 1)
- PPARG (peroxisome proliferator activated receptor gamma)
- NUDT9 (nudix hydrolase 9)
- ABHD6 (abhydrolase domain containing 6, acylglycerol lipase)
- LOC122526780 (uncharacterized LOC122526780)
- RAB21 (RAB21, member RAS oncogene family)
- SIRT3 (sirtuin 3)
- MAP7 (microtubule associated protein 7)
- SRC (SRC proto-oncogene, non-receptor tyrosine kinase)
- PSMB8 (proteasome 20S subunit beta 8)
- RIC8A (RIC8 guanine nucleotide exchange factor A)
- WDTC1 (WD and tetratricopeptide repeats 1)

Decreased expression (21):
- DHRS7 (dehydrogenase/reductase 7)
- IARS2 (isoleucyl-tRNA synthetase 2, mitochondrial)
- ZNF586 (zinc finger protein 586)
- CCNB2 (cyclin B2)
- YME1L1 (YME1 like 1 ATPase)
- GNAS (GNAS complex locus)
- MTA1 (metastasis associated 1)
- PDZD2 (PDZ domain containing 2)
- OXA1L (OXA1L mitochondrial inner membrane insertase)
- TLR4 (toll like receptor 4)
- FKRP (fukutin related protein)
- TBKBP1 (TBK1 binding protein 1)
- ADAMTSL2 (ADAMTS like 2)
- ZKSCAN8 (zinc finger with KRAB and SCAN domains 8)
- CD58 (CD58 molecule)
- ZNF514 (zinc finger protein 514)
- ERBB2 (erb-b2 receptor tyrosine kinase 2)
- GSTT1 (glutathione S-transferase theta 1)
- ROS1 (ROS proto-oncogene 1, receptor tyrosine kinase)
- CHRNA3 (cholinergic receptor nicotinic alpha 3 subunit)
- MAB21L1 (mab-21 like 1)

Gene list: CRCGN008_HEPG2_24H:B19
2,4-dimethoxyaniline.hcl 40.4 um perturbation at 24 h in HEPG2 (Carcinogenome)
